MSP-HS578T
Homo sapiens, Enrichr library LINCS L1000 Ligand Perturbations

Set type: genes differentially expressed after treatment with a ligand
Resource: https://clue.io/

Up-regulated or higher (161):
NCOR2 RUNX1 CX3CR1 PLAT KAT6B MSRB1 ZNF274 PLP2 SMC1A GZMA GAL NDUFA3 GAS1 ACSL1 COL5A1 NOP53 GNL3L RRAGD CXCL9 CD163 C1QB ATP6V0E2 DAPK1 PITX1 CXCL13
SLC2A5 B4GALT5 CHD9 CXCL12 ZNF652 PLAU HLA-F RPS9 NRN1 ZNF91 RPL36 CCL18 ACKR3 ME1 SPON1 TCF4 COL7A1 CKAP4 EIF3K LBP TCFL5 MNDA SERPINB5 LRRFIP1 AHNAK2
CPQ TMEM87A PLTP TLE5 PEBP1 C1R S100A8 SFRP1 IFNAR1 CALR ZCCHC24 TXNIP TSC22D2 KRT7 CD14 TPD52L2 DMTF1 SLC5A6 CYBB KRT17 TRPS1 S100A2 LRIF1 CHI3L1 AP1S2
TFAP2C ADAM12 PDGFRL RNASE2 NPL GPI S100A7 MXRA5 COL1A1 COL15A1 RPL37A ABCG1 ZNF331 LITAF SLC26A2 CCL8 LOC100272216 DEFB1 ID4 ATM CASP1 TDO2 POPDC3 CSDE1 NCAM1
XPO7 GNA11 RAB27A GPM6B SMAD1 PAWR WNT5A PRTN3 CHN1 CCN5 VAV3 PECR MAGEA6 HNMT ASPN LGMN MAGEA3 TNC KIF3B DFFB DDX17 ARG1 CDK14 EIF5 IL12RB2
HSD11B1 DSE S100A9 STAT3 SLC7A11 DIO2 TFAP2A ADAMTS5 SLC38A1 MMP8 KRT23 IER2 MAN2A1 C1QA GOLGA4 THAP11 GFPT2 CDH3 MME GLI2 HOXC6 H2AX EEF1D PHLDA2 FGL2
CST7 SDC2 ZNF264 IGKC CBS ALOX5AP FCGR1BP LYN FSD1 F13A1 UBR7

Down-regulated or lower (160):
DKK3, MYO1B, PTP4A2, MALL, ARL6IP1, CHMP6, PNMA1, SPR, FGG, CYP2B7P, DLC1, CITED2, SCD, TNNC1, MYBL1, GPRC5A, EIF1AY, TFPI2, EPAS1, FOLR1, ETV5, IFI44, MSLN, SCGB1A1, ARHGAP29,
HEBP1, PRPF4, BPIFA1, GLIPR1, P3H2, SFTPC, IFIT1, SYBU, MAP4K4, WWTR1, CCNB2, ARHGEF3, TBC1D8, SMARCA1, PECAM1, RGS2, CTSV, BIRC2, CPM, SAP30, NOAZFP, GET1, ADGRF5, UNC13B, EFEMP1,
MGP, SQLE, LAMP3, NETO2, NEK2, CEACAM6, SGK1, MMD, HNRNPDL, IFI6, TSNAX, APOA1, ANPEP, POLE2, PNN, POSTN, SERPINE2, S100A10, PPM1B, SERPINE1, RAD23B, F3, HBB, SLC16A3, CAV2,
ADIRF, PCM1, CHMP4A, ICAM2, CYP1A1, SLC2A3, UBE2A, TM4SF1, ITFG1, DNALI1, MET, VCAN, BCAM, RSL1D1, PTP4A1, NCK1, COL1A2, ACTR2, LTBP1, PKP2, KLK10, TTC19, ALDH7A1, RABGAP1L, ACLY,
LYPLA1, PDIA3, MPZL1, SLC7A5, CEP57, EDN1, TGFBR2, PEG10, PER1, PAN2, AGTR1, GSTA4, SPRY2, GALNT6, LUC7L3, YWHAE, ARL4C, TMC5, TNFRSF21, SFTPD, CES1, FZD5, HECA, SERPINI1, EIF5A,
IARS2, ENDOD1, PENK, SFTPA2, EMP1, MBNL2, PHLDA1, CEACAM5, YAP1, KDM5D, PLAAT3, SORBS2, SMAGP, ZDHHC11, SPRED2, CDKN1B, IL6ST, CTSH, NEAT1, AKR1C1, VWF, AKR1C3, CACNA2D2, NEDD4L, H1-0,
NEDD9, AKR1C2, PON2, BIRC3, ANKRD36B, STEAP1, NKTR, EMCN, DCPH1, NPRL2
